# TMEM63B

Organism: Homo sapiens
Source: Harmonizome dataset CM4AI KOLF21J CRISPRi Gene Perturbation Atlas
Set type: gene perturbation
Association: gene-gene perturbation associations by differential expression of gene A following perturbation of gene B
Measurement: gene expression by RNA-seq

transmembrane protein 63B.  (NCBI Entrez Gene Database, 55362)

Increased expression (203):
TMPRSS15, GABRA6, TRIM74, TPSD1, RPL3L, MS4A15, SMIM5, HEPHL1, MUC22, FETUB, OR2AG1, OR11H4, FAM167A, OR8A1, BTN1A1, CD160, NDST4, C8orf48, GJA10, NAA11, FAM216B, RHOJ, ABRA, APOA1, MS4A12,
NLRP6, GALNT5, IL17B, TMEM88, OR5A1, PRSS21, ATOH7, LGALS2, C21orf140, HES2, IL18R1, NWD1, FAM9C, CCDC83, NAPSA, EGFLAM, GOLGA6L7, EIF2S3B, TYROBP, C2orf72, IFIT1B, COXFA4L2, SPATA25, OR51M1, LOC122539214,
CCDC198, EPCIP, FAM240A, NHERF4, H3C13, ELOA2, CCDC187, PLPP4, CALHM5, UGT2B4, FAM228A, DMP1, GGT6, HDC, CPED1, TAS2R31, FPR2, GPR75, AGTR1, C1orf87, IRF8, TMEM119, FAM131C, PGA5, C9,
C7orf57, GLP2R, PDE1C, GOLGA7B, SPMIP9, DMRTC1, PCDHGA4, CXCR4, CLRN2, ARR3, ALOXE3, C11orf91, OR13G1, ADGRA1, CDH17, PRSS38, GPR62, CST7, ATP2C1, RGS8, MOS, ZC3H11D, GTF2A1L, NUPR1, LYL1,
TBXA2R, IL19, RGCC, C11orf16, HRCT1, KLHL41, C2orf66, FAM163A, SCML4, CDHR5, ADAMDEC1, P2RX1, GP5, SNTN, ACSM4, DNAJB13, ADAM18, MC5R, MAEL, SLITRK2, CNGB1, EOMES, SMPD1, LRRC74A, LCP1,
LAMP3, LIF, FOXS1, CD177, TSPAN16, TCF21, C1orf105, CMTM5, LY6G6D, MYLK2, HMGB4, DNAH12, MAGEB17, TFAP2A, TCF24, DAND5, NFE2L2, MAP3K15, FAABTP, LYSMD4, WHAMM, CPSF2, FBLN7, TMED2, IL1RAPL2,
KATNIP, XPR1, DYNLT2B, DCLK1, NDUFA9, SCRN1, IL15RA, GCKR, NRSN1, PLK5, PCDHB9, PLA2G4B, GBX1, DDX47, TMEM209, DNAI4, EPS15L1, USP15, LVRN, VDAC3, ZNF226, MID1, ARHGAP26, SCNN1G, CD55,
DSC2, SMIM36, PDZD9, SPATC1L, NDUFV1, TNFRSF10A, SLC27A3, PUS7, IQCB1, TIMM23B, VIPR2, EFCAB7, NEMF, QPCTL, USP49, NT5DC1, DRAXIN, CFAP91, FUT8, ZDHHC12, RBM23, TRIM41, ZFYVE16, ZNF444, GULP1,
CFAP69, PCMTD1, NDUFS7

Decreased expression (93):
GOLGA8H, DUSP8, FAM50B, RGS11, RD3, GPR22, PLCZ1, TAL2, ADIRF, RERGL, OR14A16, LRRC10B, SPMAP2L, SPDEF, UBE2L5, TBX22, P2RY8, SPATA31H1, PODNL1, DUSP13B, RELN, CNGB3, NME8, NPFFR1, C10orf105,
F2RL2, NOD2, ZCWPW2, TMEM117, VSIG1, MXD3, NUTM1, OSTC, FGF1, IL11RA, HIPK4, MRAP, SLC16A6, CMTM1, ETF1, PGAP2, TMEM192, ATG101, SNRNP25, TYMP, LIN54, WASF3, PTGES3L, ZNF510, ARL17B,
NPTN, CHPF2, CLDN23, LGR5, TSR1, SUPV3L1, GAS1, GINS3, B3GALT5, PPP1R9A, PRDM10, METAP2, THAP11, EDEM3, SLC34A2, LOC124904542, MYL11, STRN4, MED21, PRDX4, LHCGR, CXCR5, TNNT1, GIPR, MRPS28,
NUDT11, ZNF227, POP5, UGT3A2, IQCH, BNIP3, MLXIPL, LANCL1, AMOTL1, RPL22L1, HYCC2, HIVEP1, MORF4L2, CAPN15, DAXX, BCAS3, NCK2, MGST3
